Gene list: Malotilate
Species: Homo sapiens
Database: Enrichr library LINCS L1000 Chem Pert Consensus Sigs
Set type: genes differentially expressed after treatment with a drug or compound
Resource: https://maayanlab.cloud/sigcom-lincs/#/Download

Up-regulated or higher (242):
DYNC1H1, SUGP2, ABCC1, SLC27A3, CDC25B, TNS3, AGAP1, KIF11, AKR1C2, WSB1, TLE4, VDAC1, PHACTR2, PRKDC, MSLN, FABP4, DNAJA3, USP48, SPEN, LAMP5, NEMP1, PBX3, GPER1, RBM34, KAZN,
SUV39H1, HSPG2, RHBDF1, HOXC6, WDR6, SEMA6D, COL4A2, NR2F2, CYCS, VAV3, SLK, KLK10, NEFH, DSG3, PHF20L1, LUC7L3, ZBTB20, CCSER2, KANK1, TENM1, RFX5, HELLS, GRIA2, LGALS3BP, PCMTD2,
FBXW12, JAM3, KDM5D, SLC2A10, KLK11, NUP210, RRBP1, TGFBR2, ACAT2, SMAD7, MPPED2, PTH2R, RPL10, NRCAM, ACSL1, UBR4, DLC1, PDHX, WDTC1, PAPSS2, DOCK4, STAB1, PCNA, PTCH1, DNAJB6,
PNISR, KRT23, MYBL1, IGF1, PGAP1, CXCL14, PLCB4, NPIPB3, SEC14L1, RPS6KA3, SLTM, NPIPA1, METTL9, MAPKAPK2, SULT2B1, CENPF, KLK12, ASXL2, HERC1, RBM6, MCOLN1, SMARCC2, SIX1, RGS5, TRIO,
RRS1, HOXC10, TM9SF3, TP53BP1, DAB2, PPP1R13B, MGLL, NOX4, MAOB, SCD5, AOC1, ELP1, MSANTD2, MAGED1, SFRP1, IGFBP4, C2CD5, TBL1X, ZFHX4, ZNF83, BAZ2B, RPS4Y1, NKTR, USP7, PTPRE,
HNRNPAB, RABEP2, FZD10, ERC1, SLIT2, ADGRL2, MACF1, WNK1, AHNAK, SFTPA2, SFTPB, HNRNPA3, ALOX15B, NCAPD3, ATXN7, TACSTD2, ATG3, ALG13, COXFA4L2, MRPS2, ATP8A1, A2M, GUSB, ZNF589, CKAP2,
TARP, CYTL1, SRGAP2, SRGN, EDRF1, DDX17, SACS, CDA, NSD2, NOTCH2NLA, HPGD, ENG, CRYBG1, FRMD4B, TFCP2, GNAS, ASAP1, HMG20B, MAST2, MYOF, ARHGEF7, CDKN2A, FMO3, NFATC3, OSBPL10,
DCPH1, IARS2, MTCL1, BGN, GSN, RERE, LRP8, IGFBP2, FCER1A, NME3, STUB1, RTN2, NPR2, TNK2, MGP, GOLGA8H, CREBBP, MYH10, NOTCH2, DOCK9, MARK1, ARID4B, SRRM2, QKI, NOTCH1,
PRR11, KLK6, OPN3, RAB40B, EXT1, NCALD, HAUS7, CD200, PNN, LONP2, POLA1, GNAI1, HERC2, SNRK, ADO, NES, STK38, KCTD12, CEACAM5, ICMT, MDN1, NPTX2, HBD, FGFR1, RBM26,
BMP7, ZNF185, ACTR1A, GSTA4, IPO13, KLK7, RSRP1, SORL1, AUTS2, SCNN1A, CASK, GOLGA8A, HNRNPA2B1, MPDZ, PLEKHM1, FBP1, HEY2

Down-regulated or lower (247):
ABHD5, ACKR1, ACTA2, ADAMDEC1, ADH5, AGR2, AHCY, AK4, AKR7A2, AKR7A3, ALDOA, ALOX5, AP1M2, AP3S1, APOBEC3B, APOM, AQP9, ASNS, ATF3, ATOX1, ATP6V1D, BAG2, BBOF1, BIK, BIRC3,
BSG, BTG3, C1S, C3, CA2, CAMK2N1, CAPG, CCK, CCNB1, CCNO, CCT6B, CCT8, CD27, CD44, CD52, CD83, CD99, CDC42, CEBPB, CEP70, CES1, CFD, CHMP5, CIAO2B, CIB1,
CKB, CLDN7, CLU, CNN1, CNN3, COL4A5, COL4A6, CPNE1, CRISP3, CRYL1, CST6, CSTA, CTH, CTNNB1, CXCL10, CXCL11, CXCL2, CXCL3, CXCL8, CXCL9, CYP1B1, DAXX, DAZAP2, DENND1A, DKK1,
DNAAF1, DNAJC12, DNMT3A, DRC9, DSE, DUSP2, DUSP5, DYNLT1, E2F2, EFHD1, EGR1, EIF5A, ELL2, EREG, ERGIC3, ERH, ESD, F3, FCGBP, FCMR, FERMT2, FGFR3, FTH1, GBP1, GBP2,
GCH1, GCHFR, GDI2, GFPT2, GLUL, GPX1, GREM1, GRK2, GSTM3, GYG2, HERC5, HLA-DMB, HLA-DQA1, HLF, HSPA2, HSPA4, HSPA8, HSPB1, ICAM1, IDO1, IFITM1, IFITM3, IFT122, IFT52, IKZF1,
IL1A, IL6, IL7R, ISG20, ITPR1, KLF2, KLF9, KRT19, KRT8, KRT81, KYNU, LAP3, LCP1, LEFTY1, LMOD1, LOX, LTF, LYN, MAGEA3, MAGEA6, MAP7, MARCKSL1, MAX, MED28, MEIS1,
MICAL2, MLF1, MS4A1, MSMB, MT1F, MT1X, MXRA7, NEBL, NELL2, NFE2L2, NGRN, NHERF1, NOSIP, NPC2, NPTXR, NT5E, NUTF2, OGFRL1, OLFM1, OLR1, P4HA1, PCOLCE2, PDCD10, PDP1, PEX11A,
PFKL, PHYH, PIGP, PIR, PLA2G4A, PLAC8, PLEKHB1, PLGRKT, PPOX, PPP1R2, PRKCB, PRKD3, PSMB3, R3HDM4, RAB13, RASGRP1, RHOC, RHOH, RIPK2, RNASE6, RNF167, RPN2, RPS5, S100A2, S100A9,
SAT1, SDC4, SELENBP1, SERPINA3, SERPINI1, SIDT1, SIK1, SIRT3, SLC16A1, SLC1A3, SLC22A4, SLC2A5, SLC39A8, SLC5A6, SLC7A11, SLC7A7, SNAP25, SNX3, SOD2, SPAG1, SRC, STAG3, STC1, STEAP1, STK26,
STXBP2, SUMO3, TBC1D9, TCEAL9, TCFL5, TCL1A, TFDP2, TGIF1, TMEM14B, TMEM231, TNFAIP3, TNFAIP6, TOM1L1, TPM4, TREM1, TSC22D1, TSPAN1, WT1, YBX3, YME1L1, ZBTB16, ZNF410
